Splicing Changes Mdam-Mb231 Tra2B GSE137408 1
Homo sapiens, Enrichr library RNAseq Automatic GEO Signatures Human

Study: GSE137408
Set type: genes differentially expressed between conditions of a GEO RNA-seq study

Up-regulated or higher (250):
TBC1D1, DCAF6, NOX5, DYSF, CLN8, LGALS3, ZFYVE1, ANXA1, TMEM127, ZNF45, CCDC80, SLC27A3, EPB41L1, KLHL5, SNX8, TXNRD1, DARS2, RASSF9, SP140, EPHA4, NOL8, PFN2, MYO1C, FLCN, TNFRSF21,
AKR1C3, TPST1, GSR, MAL2, MTUS1, GNA12, CLK2, PRR16, ATG13, HEXB, FBXO34, ZNF407, RBM12, CYRIB, CD55, UBAP2L, GOLGA5, SMURF2, ITGA3, ALCAM, RHOBTB3, PIR, CTNNA1, DYRK1A, HERC5,
KLHL21, PCDHGB1, SORT1, SP140L, TNFRSF11B, INPP4B, AP3D1, PTPRK, MET, FLII, FOXK2, SENP6, SPNS2, KDM4A, GIGYF2, HECTD1, CUL3, SHOC2, LTK, DAGLB, SIPA1L3, SERPINE2, STX3, HADHA, ERBIN,
RPAP3, ARHGAP42, TTC27, MAGEB2, CHD8, GCLM, ZRANB1, GCLC, THRAP3, KCNS3, PHRF1, LINC02693, APP, EXOSC3, UNKL, STRN3, CREBBP, PELO, RP11-443P15.2, AIFM2, CDK12, BAZ1A, RB1CC1, SYT12, PDGFC,
ARHGEF18, GBF1, ZDHHC5, IPO13, TLN1, MBTPS1, DHRS7, TENM3, FLNA, KLHL38, SMARCA5, IL13RA2, TRAPPC8, MAML1, PARD3, PCDHGB2, KLHDC2, EIF4G2, TXNDC11, LRP12, ILRUN, HKDC1, SYNC, RPS6KB1, EPAS1,
MPZL1, COCH, VEGFC, TENT5A, LDLR, PPM1B, SCPEP1, ASH1L, ETFDH, TRIM16L, FMNL2, SH3BP4, TIPARP, LAMP2, TGIF1, CFH, CLTC, AKR1C2, KPNA4, BTD, EGF, PRPF18, ERLEC1, RRBP1, A4GALT,
SAV1, NLN, EIF4G1, MORC2, ZSWIM8, PHACTR2, NLRP2, ASNSD1, EXT1, CDC42BPB, DNAJC13, AGPAT5, STK10, PPM1A, ALPP, CALCR, RRAS2, HMOX1, LARP1B, TAF1B, DNAJC5, ZNF584, UIMC1, F2RL1, PTCHD3P1,
NDST1, EPHB2, PPP4R3A, ZDHHC2, CAPG, BMP4, CTSD, MAD1L1, WWP1, PPP2R3C, BASP1, DHX8, NDUFB4P8, COPB1, PCDHGA1, ACVR1, HEATR5A, UXS1, UBE3C, INVS, SGMS1, RRAGC, FBXW7, RTN4, PLEKHM1,
TBC1D9, CSF2RA, SLC66A1, DHX57, ASAH1, SPECC1L, HDLBP, MATN3, EVI2A, FGF5, MC1R, ZNF346, ZNF114, SHROOM3, AKR1C1, SPTBN1, SUPT6H, SCARB2, GDE1, GAB2, PCNX4, DSEL, CCDC88A, VCP, ACAT1,
EEIG1, TRIM37, AMIGO2, TOLLIP, ZNF271P, WFS1, NQO1, CCNH, ZFAT, TCF25, EVI2B, UPF1, ITGA6, MID1, MSANTD3, KTN1, DAB2, RNF115, SLC8B1, NPLOC4, NUP98, DEAF1, ARHGEF28, AURKAIP1, FAM120AOS

Down-regulated or lower (250):
ABHD11, AC007256.5, ACCS, ACOT11, ACYP1, ADAM20P1, AFG3L1P, ALDH8A1, ANKRD10, ANO9, AP000347.2, APOLD1, ARGLU1, ARHGAP26, ARHGEF40, ARHGEF7, ATP2C2, ATP6V1B1, BEAN1, BIVM, BP-21201H5.1, BST2, C2, C2CD4C, C6orf52,
CACNA2D4, CCDC146, CCHCR1, CCND2, CDC42EP5, CDK18, CDK2, CEACAM1, CENATAC, CFAP119, CFAP58, CFAP91, CFI, CIITA, CLEC11A, CLEC2D, CLYBL, CNPY4, COL11A2, COLQ, CRADD, CSAD, CST1, CST4, CTF1,
CYFIP2, DCAKD, DCUN1D2, DENND2B, DGKH, DISP1, DMTF1, DNASE1, DZANK1, EBF3, ECSCR, EEF1AKMT1, EFCAB13, EFCAB7, ENOSF1, ERC2, ERV3-1, ESD, FAM216A, FBLIM1, FBXO24, FBXO39, FHL3, FKBP10, GABBR1,
GAD1, GMFG, GNAO1, GNMT, GOLGA2P5, GOLGA6L9, GOLGA8B, GPALPP1, GPR135, GPR153, GPR173, GRAMD1B, GRB7, GS1-259H13.13, GTF3A, HAUS5, HES6, HIP1, HLA-DMA, HLA-DRA, HLA-F, HNRNPA1L2, HOOK1, HOXB3, HOXB5,
HOXB6, HOXC4, IFFO1, IFITM1, IFT88, IL9R, IL9RP3, ING4, ITGA7, ITGB3BP, KCNIP2, KCNQ4, KISS1, KLHDC4, KLHL42, KYAT1, L3MBTL1, LAIR2, LENG8, LETMD1, LMX1B, LRCH4, LRRC7, LRRN1, LSR,
LYRM9, MAGEH1, MAN1C1, MATCAP1, MBNL3, MCM7, MGMT, MICE, MPP2, MRPS31, MRPS31P5, MSTN, MSX1, MT-CO3, MTMR9LP, MTRF1, N4BP2L2, NBPF11, NDRG4, NEK3, NEO1, NFATC4, NINJ2, NSUN5P1, NSUN5P2,
OGT, ONECUT2, OR2A9P, OSBPL7, PABIR2, PARD6G, PASK, PCDHB2, PCYOX1L, PELI2, PGAP2, PHC1, PLEKHH1, POLR1D, PPIP5K1, PRCD, PRDM6, PRR3, PTBP2, PTGFRN, PTH1R, RBM26, RCBTB1, RCN1P2, RCN3,
RFPL4A, RFPL4AL1, RIMKLB, RP11-299H22.3, RP11-308D16.2, RP11-504P24.3, RP11-514P8.6, RP11-726G1.1, RPL21, S1PR5, SAMD10, SAXO4, SCART1, SDR16C5, SEC31B, SESN3, SGK2, SH2B1, SIRPA, SLC12A9, SLC22A3, SLFN13, SMARCA2, SMCO4, SNHG28,
SPANXA1, SPANXA2, SPOCK1, ST6GALNAC2, ST8SIA5, STAG3L3, STX16, STX1A, STX1B, STXBP6, SUGT1, SUSD3, TARBP1, TFCP2L1, TFF3, TM2D1, TMEM107, TMEM178A, TMEM243, TMEM254, TMEM65, TMEM80, TMT1B, TMTC4, TNFRSF13C,
TNK1, TP53I11, TPPP, TRIM45, TRIM66, UNC5CL, UPF3A, UPK3BL1, UQCC1, USP32P2, USP51, VAMP2, WDR91, ZDHHC11, ZMAT1, ZNF117, ZNF138, ZNF333, ZNF521, ZNF700, ZNF83, ZNF839, ZNF876P, ZNHIT1, ZSCAN25
